Set: AS-601245
Species: Homo sapiens
Database: Enrichr library LINCS L1000 Chem Pert Consensus Sigs
Set type: genes differentially expressed after treatment with a drug or compound
Resource: https://maayanlab.cloud/sigcom-lincs/#/Download

Up-regulated or higher (244):
ENO2, PRAME, BSG, CA2, CAMP, LAD1, GLB1L2, SCG2, KRT5, FCGBP, TGFBI, APOD, RAB5C, FAM162A, SOD2, ACTN1, DLG1, PRSS21, ABCB1, CRISP3, GUCY1A1, ABCC4, LYPD3, CCL19, EREG,
CA12, HACD3, FOSB, ITGB2, CHORDC1, PI3, RAD23B, EFR3A, PCNA, KRT17, SLC11A2, RCAN2, LTBP3, BID, GPX3, SPON1, MMP7, CCL2, ETF1, NRP1, CD14, S100A2, COCH, SLC4A4, EGR1,
CDCP1, SDHAF3, LRRC59, IER3, SORT1, TPM4, PERP, SPRR1A, PLOD2, AREG, LCP1, CLEC5A, CYP46A1, A2M, CKB, LAPTM4B, SCP2, HBD, CST6, ACTR2, PICALM, EMP3, SDC2, C3, ATP13A3,
SOX9, PTMS, NETO2, FSCN1, CD44, COG5, RNASE1, XCL1, S100A7, FUCA1, ENC1, ANP32E, LYZ, LCN2, ATP6V0E2, TSPAN7, MAOB, ARPP19, REEP1, TFRC, DKC1, TFPI2, RGS2, CPE, KRT6B,
TNIK, PLTP, EFNB2, CPM, COL6A2, TPSB2, S100A9, GRIA2, GPRC5B, RNF11, GPNMB, RHOA, ALOX5AP, LGALS2, ARF3, PPP1R1A, SLC5A6, MAP7, PHLDA2, SERPINB2, IGFBP2, PRSS8, APLP2, OLFM4, PRKAR2B,
TMEM158, CXCL8, RPIA, CXCL9, MAP2K1, MKNK1, YTHDF1, DLD, GLUL, TGFA, GRB14, DGKZ, NDRG2, ASPH, SLC16A1, TWF1, EML3, KRT10, DEGS1, FOS, PAM, APMAP, BCL2A1, CD59, CST3,
VTCN1, DSTN, CD74, DNM1L, PDZK1IP1, JUP, MMP9, FAM3C, NMU, SCARB2, KRT6A, EMP1, TMEM45A, GLS, DMXL2, PARP2, VAMP3, S100A8, TATDN2, ADAM9, CSTA, SFN, SLC35F2, EHD4, ADAMDEC1,
MAPK1, MLEC, CMTM6, EPHX1, C1QA, CAPG, LTF, KRT14, UGDH, GAL, CYFIP1, KLK7, TACSTD2, CD163, FCER1G, NMB, FKBP1A, CALML5, TPSAB1, TMEM109, TPD52, ITGAV, SPRR1B, SLC1A3, MSX1,
ADGRA3, KRT23, CHI3L1, BCL2L1, CLEC10A, PRR7, TGFB1, CD320, CNN3, IDH3B, LIF, PTPN11, ANPEP, ACSL1, DMTN, KRT16, KRT1, KLK10, SCGB2A1, NDRG1, IL1RN, PMP22, SHTN1, HIRA, PEA15,
NSMAF, THAP12, PRG2, LYN, CCL20, TMEM123, JAG1, SST, MFHAS1, CEACAM8, ATP1B3, SPARCL1, CD36, SCGB1D2, RTN3, LGALS8, DSP, ADAMTS1, IVNS1ABP

Down-regulated or lower (245):
ZNHIT3, ISG20, MAGED2, GOLGA5, TRIM68, MRPL17, JADE2, MPV17, FZD2, NPY1R, F5, MLH1, BRCA1, POLD4, PBX3, CPNE1, ENPP1, CHAC1, MID1IP1, VPS35, FKBP11, STAR, HERC5, CPT1A, CRK,
ACTA2, POU2AF1, ORAI3, IFIT1, CLEC2D, CCN2, COL10A1, AURKB, SPP1, NAP1L3, SIX1, HOXC6, EIF1AY, PCM1, IGBP1, HBP1, TST, MYBPC1, WIPI1, PHF11, OAS1, CEACAM5, IRF7, PDE6D, CHRDL1,
IFI16, ADH1B, PLPP1, TP53, ZHX2, CHIC2, GSTA4, ARMCX2, MRPS16, DHRS2, RET, SMAP1, ASS1, CALCA, WDR45, SP110, CBR3, RMI1, IFI44, RPP38, CXCL12, SGCE, CST1, TBX3, HSPA13,
MUC2, KRCC1, SFRP4, HMOX1, NOL3, FUT8, ORC3, GAS1, KCNE4, TSG101, NEBL, SQSTM1, EAPP, ZBED5, LIPT1, MNAT1, SMAD3, NFU1, POPDC3, ANKRA2, PHIP, DDIT3, SCAND1, LY86, EIF5,
CPS1, NID2, TGIF1, ADRB2, IFIT5, IFI35, TXNDC9, TKTL1, CHMP6, L1TD1, HEPH, NDN, CNOT4, IRF2, ADGRG2, RWDD2B, EHD3, ORMDL2, MT2A, TP53I3, NMRK1, KLHDC2, TOX3, RBBP4, RPA3,
KIF18A, COX7A2, PIK3IP1, CH25H, GSPT2, PLN, FMO1, ICAM2, DDB2, IFI44L, DLK1, GPX2, OAS2, UXT, TRIM22, IFI6, CDKN1B, IFI27, ATP5PD, TRIM5, XYLT1, GSTK1, MZB1, OXA1L, IFIT3,
XBP1, COL4A3, ADIRF, TBP, DMD, BNC2, DACT1, MRPS31, SULF1, CDCA4, CEMIP, MID1, TAF10, EIF3F, ZNF451, PPFIBP2, SPINK1, HERPUD1, MT1H, SPINK4, TMCO6, S100P, RXYLT1, PYCARD, TMT1A,
BGN, OXLD1, PXDN, TSPAN8, PTGIS, MSRB2, ARMCX1, PHYH, DMAC2L, BASP1, BEX3, TRAPPC2, CCNG2, CDC42EP3, SERPINB9, TIMM9, IGF1R, ABHD4, PIM2, MRPL57, DOK5, OGN, PIGP, KDM5D, PHF20,
WASHC3, CCNF, TNS3, PCK2, MT1HL1, GALT, CCDC90B, BRD8, MBNL2, COL11A1, INSIG1, LMCD1, RECK, AIMP2, FMO2, TFF3, SATB1, RPS27L, RPS4Y1, IRS2, LHFPL6, MRPS33, LSM8, MX2, HMMR,
OASL, THBS2, HMGB3, IFIT2, UST, SEPHS1, USO1, SLC2A10, GPX7, SUV39H1, ADPRM, VASH2, NDUFAF3, OAS3, SPOCK1, ERLIN2, PLAC8, LXN, NAT1, RNASEH2A
